# CPC004 HA1E 24H-colforsin-10.0

Organism: Homo sapiens
Source: Enrichr library LINCS L1000 Chem Pert
Set type: genes differentially expressed after treatment with a drug or compound
Resource: https://clue.io/

Up-regulated or higher (76):
- AURKA (aurora kinase A)
- ACSL1 (acyl-CoA synthetase long chain family member 1)
- CNOT8 (CCR4-NOT transcription complex subunit 8)
- CNOT3 (CCR4-NOT transcription complex subunit 3)
- AHCYL2 (adenosylhomocysteinase like 2)
- IER3 (immediate early response 3)
- IGHM (immunoglobulin heavy constant mu)
- CYTH1 (cytohesin 1)
- DNAJB4 (DnaJ heat shock protein family (Hsp40) member B4)
- INHBE (inhibin subunit beta E)
- HLA-DRA (major histocompatibility complex, class II, DR alpha)
- DTL (denticleless E3 ubiquitin protein ligase adapter)
- PGAM1 (phosphoglycerate mutase 1)
- FZR1 (fizzy and cell division cycle 20 related 1)
- BPESC1 (blepharophimosis, epicanthus inversus and ptosis candidate 1)
- DENR (density regulated re-initiation and release factor)
- CGGBP1 (CGG triplet repeat binding protein 1)
- NPM1 (nucleophosmin 1)
- RECK (reversion inducing cysteine rich protein with kazal motifs)
- CASP6 (caspase 6)
- IL16 (interleukin 16)
- SMYD3 (SET and MYND domain containing 3)
- SULT1E1 (sulfotransferase family 1E member 1)
- E2F3 (E2F transcription factor 3)
- EHD2 (EH domain containing 2)
- PSMA7 (proteasome 20S subunit alpha 7)
- COX7A2 (cytochrome c oxidase subunit 7A2)
- MSX1 (msh homeobox 1)
- KRT4 (keratin 4)
- ADA (adenosine deaminase)
- GATA2 (GATA binding protein 2)
- IPO9 (importin 9)
- ENPP1 (ectonucleotide pyrophosphatase/phosphodiesterase 1)
- PPIL2 (peptidylprolyl isomerase like 2)
- ZNF83 (zinc finger protein 83)
- EPHX2 (epoxide hydrolase 2)
- CDC14B (cell division cycle 14B)
- DIRAS3 (DIRAS family GTPase 3)
- CRYGB (crystallin gamma B)
- GOSR1 (golgi SNAP receptor complex member 1)
- CDK13 (cyclin dependent kinase 13)
- COPS8 (COP9 signalosome subunit 8)
- GCAT (glycine C-acetyltransferase)
- AHNAK (AHNAK nucleoprotein)
- TNK2 (tyrosine kinase non receptor 2)
- NR4A1 (nuclear receptor subfamily 4 group A member 1)
- ARID3B (AT-rich interaction domain 3B)
- KCNK5 (potassium two pore domain channel subfamily K member 5)
- BHLHE40 (basic helix-loop-helix family member e40)
- AMACR (alpha-methylacyl-CoA racemase)
- ESR1 (estrogen receptor 1)
- ZWINT (ZW10 interacting kinetochore protein)
- LOX (lysyl oxidase)
- APEH (acylaminoacyl-peptide hydrolase)
- PRAMEF11 (PRAME family member 11)
- HSPH1 (heat shock protein family H (Hsp110) member 1)
- PSG3 (pregnancy specific beta-1-glycoprotein 3)
- ATP2C1 (ATPase secretory pathway Ca2+ transporting 1)
- CDX1 (caudal type homeobox 1)
- SMC3 (structural maintenance of chromosomes 3)
- INTS9 (integrator complex subunit 9)
- GTF2H2B (general transcription factor IIH subunit 2B (pseudogene))
- POLR2I (RNA polymerase II subunit I)
- MDN1 (midasin AAA ATPase 1)
- FUBP1 (far upstream element binding protein 1)
- ZNF821 (zinc finger protein 821)
- PLEKHH3 (pleckstrin homology, MyTH4 and FERM domain containing H3)
- RAB11B (RAB11B, member RAS oncogene family)
- IFI44L (interferon induced protein 44 like)
- CAST (calpastatin)
- CCDC144A (coiled-coil domain containing 144A)
- DUSP7 (dual specificity phosphatase 7)
- NFKBIB (NFKB inhibitor beta)
- NCR1 (natural cytotoxicity triggering receptor 1)
- AGK (acylglycerol kinase)
- ADRA1A (adrenoceptor alpha 1A)

Down-regulated or lower (45):
- AAGAB (alpha and gamma adaptin binding protein)
- ADCY2 (adenylate cyclase 2)
- ADSS2 (adenylosuccinate synthase 2)
- AKT3 (AKT serine/threonine kinase 3)
- ALDH3A2 (aldehyde dehydrogenase 3 family member A2)
- ASAP3 (ArfGAP with SH3 domain, ankyrin repeat and PH domain 3)
- ATG3 (autophagy related 3)
- BBLN (bublin coiled coil protein)
- CD53 (CD53 molecule)
- CD7 (CD7 molecule)
- CDADC1 (cytidine and dCMP deaminase domain containing 1)
- CHRNA3 (cholinergic receptor nicotinic alpha 3 subunit)
- CHRNG (cholinergic receptor nicotinic gamma subunit)
- CIZ1 (CDKN1A interacting zinc finger protein 1)
- CLTA (clathrin light chain A)
- CMAS (cytidine monophosphate N-acetylneuraminic acid synthetase)
- DOCK6 (dedicator of cytokinesis 6)
- DR1 (down-regulator of transcription 1)
- DRAM1 (DNA damage regulated autophagy modulator 1)
- DYRK1B (dual specificity tyrosine phosphorylation regulated kinase 1B)
- ELOC (elongin C)
- EPS8L2 (EPS8 signaling adaptor L2)
- FOXG1 (forkhead box G1)
- GADD45B (growth arrest and DNA damage inducible beta)
- GJB5 (gap junction protein beta 5)
- GMNN (geminin DNA replication inhibitor)
- GORASP2 (golgi reassembly stacking protein 2)
- GPALPP1 (GPALPP motifs containing 1)
- GPC1 (glypican 1)
- GPX1 (glutathione peroxidase 1)
- HMOX1 (heme oxygenase 1)
- KHDRBS1 (KH RNA binding domain containing, signal transduction associated 1)
- LAMB4 (laminin subunit beta 4)
- NPR1 (natriuretic peptide receptor 1)
- NR3C1 (nuclear receptor subfamily 3 group C member 1)
- P2RY14 (purinergic receptor P2Y14)
- P2RY2 (purinergic receptor P2Y2)
- PLSCR1 (phospholipid scramblase 1)
- PXN (paxillin)
- RAB15 (RAB15, member RAS oncogene family)
- RBCK1 (RANBP2-type and C3HC4-type zinc finger containing 1)
- RUVBL1 (RuvB like AAA ATPase 1)
- SH3BP5 (SH3 domain binding protein 5)
- TMEM80 (transmembrane protein 80)
- XBP1 (X-box binding protein 1)
